BRD-K25737009_-666_AGS_6.0_h_40.0_um
Homo sapiens, Harmonizome dataset LINCS L1000 CMAP Signatures of Differentially Expressed Genes for Small Molecules

Set type: small molecule perturbation
Association: gene-small molecule associations by differential expression of gene following small molecule perturbation
Measurement: gene expression by L1000 assay

Increased expression (90):
- CBLB (Cbl proto-oncogene B)
- HSPA13 (heat shock protein family A (Hsp70) member 13)
- NUPR1 (nuclear protein 1, transcriptional regulator)
- MX1 (MX dynamin like GTPase 1)
- ETNK1 (ethanolamine kinase 1)
- OAS1 (2'-5'-oligoadenylate synthetase 1)
- EIF4EBP1 (eukaryotic translation initiation factor 4E binding protein 1)
- UBE2J1 (ubiquitin conjugating enzyme E2 J1)
- IGLJ3 (immunoglobulin lambda joining 3)
- SLC4A4 (solute carrier family 4 member 4)
- FUT1 (fucosyltransferase 1 (H blood group))
- EIF5 (eukaryotic translation initiation factor 5)
- IRF9 (interferon regulatory factor 9)
- S100P (S100 calcium binding protein P)
- BCL2L2 (BCL2 like 2)
- IFRD1 (interferon related developmental regulator 1)
- HBB (hemoglobin subunit beta)
- CHST15 (carbohydrate sulfotransferase 15)
- CRABP2 (cellular retinoic acid binding protein 2)
- SLC7A11 (solute carrier family 7 member 11)
- GOT1 (glutamic-oxaloacetic transaminase 1)
- 1060P11.3
- PKD1P1 (polycystin 1, transient receptor potential channel interacting pseudogene 1)
- LIMA1 (LIM domain and actin binding 1)
- NRIP1 (nuclear receptor interacting protein 1)
- S100A14 (S100 calcium binding protein A14)
- STC2 (stanniocalcin 2)
- PLK2 (polo like kinase 2)
- ARHGAP29 (Rho GTPase activating protein 29)
- ALDH2 (aldehyde dehydrogenase 2 family member)
- ARHGEF2 (Rho/Rac guanine nucleotide exchange factor 2)
- CTH (cystathionine gamma-lyase)
- TXNIP (thioredoxin interacting protein)
- MAP1LC3B (microtubule associated protein 1 light chain 3 beta)
- DDIT4 (DNA damage inducible transcript 4)
- DNAJB4 (DnaJ heat shock protein family (Hsp40) member B4)
- RTN1 (reticulon 1)
- BMP4 (bone morphogenetic protein 4)
- WIPI1 (WD repeat domain, phosphoinositide interacting 1)
- EIF5A (eukaryotic translation initiation factor 5A)
- HSPA6 (heat shock protein family A (Hsp70) member 6)
- PCK2 (phosphoenolpyruvate carboxykinase 2, mitochondrial)
- HERPUD1 (homocysteine inducible ER protein with ubiquitin like domain 1)
- PRG2 (proteoglycan 2, pro eosinophil major basic protein)
- GARS1 (glycyl-tRNA synthetase 1)
- SORBS2 (sorbin and SH3 domain containing 2)
- HMOX1 (heme oxygenase 1)
- NEAT1 (nuclear paraspeckle assembly transcript 1)
- ATF4 (activating transcription factor 4)
- VEGFA (vascular endothelial growth factor A)
- SLC38A1 (solute carrier family 38 member 1)
- BAG3 (BAG cochaperone 3)
- DST (dystonin)
- GPATCH8 (G-patch domain containing 8)
- DENND1B (DENN domain containing 1B)
- NFIL3 (nuclear factor, interleukin 3 regulated)
- IFI6 (interferon alpha inducible protein 6)
- CHIC2 (cysteine rich hydrophobic domain 2)
- POU2AF1 (POU class 2 homeobox associating factor 1)
- IFI44 (interferon induced protein 44)
- AARS1 (alanyl-tRNA synthetase 1)
- PAPSS2 (3'-phosphoadenosine 5'-phosphosulfate synthase 2)
- IGHD (immunoglobulin heavy constant delta)
- DNAJB9 (DnaJ heat shock protein family (Hsp40) member B9)
- PPP1R15A (protein phosphatase 1 regulatory subunit 15A)
- NTRK2 (neurotrophic receptor tyrosine kinase 2)
- CHMP4A (charged multivesicular body protein 4A)
- MT1G (metallothionein 1G)
- CEMIP (cell migration inducing hyaluronidase 1)
- EGFR (epidermal growth factor receptor)
- ASNS (asparagine synthetase (glutamine-hydrolyzing))
- KLF4 (KLF transcription factor 4)
- SEL1L3 (SEL1L family member 3)
- SULT1A1 (sulfotransferase family 1A member 1)
- FOXO3 (forkhead box O3)
- HSPA1A (heat shock protein family A (Hsp70) member 1A)
- PCP4 (Purkinje cell protein 4)
- H1-0 (H1.0 linker histone)
- MBNL2 (muscleblind like splicing regulator 2)
- CDKN1B (cyclin dependent kinase inhibitor 1B)
- CLC (Charcot-Leyden crystal galectin)
- SHMT2 (serine hydroxymethyltransferase 2)
- SFTPB (surfactant protein B)
- SLC3A2 (solute carrier family 3 member 2)
- ZBTB35 (zinc finger and BTB domain containing 35)
- TARS1 (threonyl-tRNA synthetase 1)
- ECI1 (enoyl-CoA delta isomerase 1)
- DDIT3 (DNA damage inducible transcript 3)
- TRIM2 (tripartite motif containing 2)
- MT1X (metallothionein 1X)

Decreased expression (58):
- AHCY (adenosylhomocysteinase)
- AHNAK2 (AHNAK nucleoprotein 2)
- ANXA4 (annexin A4)
- B3GNT1
- BCHE (butyrylcholinesterase)
- CADM1 (cell adhesion molecule 1)
- CALD1 (caldesmon 1)
- CCDC86 (coiled-coil domain containing 86)
- CCND1 (cyclin D1)
- CCNF (cyclin F)
- CCNG1 (cyclin G1)
- CD24 (CD24 molecule)
- CD59 (CD59 molecule (CD59 blood group))
- CXCR4 (C-X-C motif chemokine receptor 4)
- DAG1 (dystroglycan 1)
- FABP5 (fatty acid binding protein 5)
- FLRT3 (fibronectin leucine rich transmembrane protein 3)
- FZD7 (frizzled class receptor 7)
- GALNT11 (polypeptide N-acetylgalactosaminyltransferase 11)
- GALNT2 (polypeptide N-acetylgalactosaminyltransferase 2)
- GINS1 (GINS complex subunit 1)
- GRWD1 (glutamate rich WD repeat containing 1)
- HDAC1 (histone deacetylase 1)
- HPGD (15-hydroxyprostaglandin dehydrogenase)
- LAMC1 (laminin subunit gamma 1)
- LAPTM4B (lysosomal protein transmembrane 4 beta)
- LBH (LBH regulator of Wnt signaling pathway)
- LOC100505650
- LPL (lipoprotein lipase)
- MMP7 (matrix metallopeptidase 7)
- MRPL17 (mitochondrial ribosomal protein L17)
- MYCBP (MYC binding protein)
- NOP16 (NOP16 nucleolar protein)
- NOP56 (NOP56 ribonucleoprotein)
- OXTR (oxytocin receptor)
- PDXK (pyridoxal kinase)
- PRSS23 (serine protease 23)
- RBPMS (RNA binding protein, mRNA processing factor)
- RPS21 (ribosomal protein S21)
- RRP1B (ribosomal RNA processing 1B)
- RRS1 (regulator of ribosome synthesis 1)
- RUNX3 (RUNX family transcription factor 3)
- SLPI (secretory leukocyte peptidase inhibitor)
- SMARCA1 (SNF2 related chromatin remodeling ATPase 1)
- SNRPA1 (small nuclear ribonucleoprotein polypeptide A')
- SNRPG (small nuclear ribonucleoprotein polypeptide G)
- SPON1 (spondin 1)
- SRC (SRC proto-oncogene, non-receptor tyrosine kinase)
- SRPX (sushi repeat containing protein X-linked)
- SRSF7 (serine and arginine rich splicing factor 7)
- TFAP2B (transcription factor AP-2 beta)
- TGM2 (transglutaminase 2)
- TLE1 (TLE family member 1, transcriptional corepressor)
- TM4SF1 (transmembrane 4 L six family member 1)
- TPM4 (tropomyosin 4)
- TSPAN3 (tetraspanin 3)
- TSPAN8 (tetraspanin 8)
- YME1L1 (YME1 like 1 ATPase)
